A549 AVAGACESTAT 10NM 24H
Homo sapiens, Enrichr library Sciplex Drug Perturbation Signatures 2025

Set type: genes differentially expressed after treatment with a drug or compound
Resource: https://jaspar.elixir.no/

Up-regulated or higher (500):
SNRPD2, PIP5K1A, TRPC4AP, IL6ST, QRSL1, TBC1D5, NEDD4L, NCOR2, FOXN2, CLTC, CDC27, DNAJC6, SRSF11, REV3L, STAM2, KLF12, EIF3E, CLINT1, MAVS, RSBN1L, LARP1, RPS4X, DLGAP3, GFPT1, CEMIP,
ASPH, ADIPOR2, MAP4, CLPX, PALB2, CC2D2A, ATRX, KIF21A, ERGIC2, MYOF, FLNB, ZC3H7B, XRCC2, PDLIM5, EXOC4, CMTM4, KNTC1, SAE1, TTC17, NCAPD3, HMBOX1, KRCC1, TUBB, EMC3, RAD51B,
SSH2, KCTD9, SHCBP1, SERF2, AKR1C1, ABCC1, IQGAP1, SCO1, FAT1, SEC23A, LOC112694756, MRPS34, VEZT, SNX13, HIKESHI, HSP90AA1, PUS7, BTBD1, AGR2, RSRC1, PSMB7, WAPL, NKAP, C2CD3, SLC12A2,
CPNE4, PTMA, FARP1, BEND7, BUB1B, ZCCHC7, ARHGAP35, MAP2K5, SAP130, DEGS1, PRKCI, CARNMT1, LIMS1, YY1, JARID2, SLC25A5, PLXND1, POLR3A, KMT2A, STIM1, EID1, FUS, RPRD1A, TMEM164, HLTF,
PRIM2, RGS20, KCTD3, MCM3, KRT18, RPL7, NOLC1, COPA, IGSF1, RPS12, STAU1, PKM, FLNA, ZNF236, PWWP2A, IL17RC, PDE4B, SPIDR, SNX14, BRI3BP, SRBD1, ALDH3A1, CCDC88A, NUP153, EIF4E,
AFG3L2, URI1, FANCM, AKAP1, SNRNP70, TCOF1, STIL, NEO1, RTN3, SPTBN1, RRP15, SLC6A6, HP1BP3, EZR, COX6C, STXBP5, FADS2, MBTD1, RBM15, NCEH1, SMARCA4, CBX5, ABHD3, SLX4IP, STK39,
DCAF10, SPC25, CCT2, SLC31A1, SLC71A2, EP300, NPM1, RNF111, ECPAS, WEE1, AGPS, METTL15, CACUL1, TMPRSS4, ZNF7, MEIS2, ANXA1, TMPO, MYL6, MAP3K20, SRC, CBX3, KPNB1, SMG1, MIA3,
PNPT1, MARCHF5, SLC2A3, AHNAK2, PFN1, CALM1, SMG6, SNRPA, IP6K2, PITPNC1, DIAPH3, ARID1A, NIPA1, FCF1, KMT2C, PCSK5, XPR1, AHNAK, SYNM, TARS2, GABRB3, THSD7A, MPHOSPH6, IGF2BP1, SLC19A1,
FOXJ3, TLK1, PDE4D, UHMK1, SMAD3, MAST2, TBC1D31, PSMD11, TACC1, CD63, CAPN12, VPS13B, RDX, CHLSN, PPP6R3, RPL35, CEP170, PM20D1, HSP90B1, SLC30A6, PTPN14, VPS72, BLTP1, S100A6, COX4I1,
EPB41L1, PHACTR4, MYCBP2, MLLT3, SNRPB, GTF2E2, CNOT10, CCT5, UBE2M, MBOAT7, CALR, PPM1G, EI24, MEGF9, TUSC3, CHPT1, KIF20B, PTGES3, PSMD5, SERGEF, EMP3, CASK, HERC1, TEAD1, PHF14,
TK1, CREBBP, RBPMS, CSGALNACT1, ANO10, ENOSF1, B3GALNT2, PRDX5, HMG20A, SRSF2, PARD3, HADHA, DKC1, INO80D, GAPDH, EPS15L1, XIAP, LUZP1, SUPT16H, HELLS, SLC7A5, SET, RPL6, ZC3H7A, ERCC3,
FKTN, AMOTL1, PCCA, SEC23IP, OAZ1, NFIB, RARS1, RSL1D1, SNX1, FRYL, STX2, DCBLD2, NCKAP1, TUBD1, PDLIM1, ATP5F1C, SINHCAF, CUX1, TOMM40, POLE2, GIT2, IGFBP3, SCMH1, BRCA1, THOC2,
UBE2G1, RRM1, TFDP2, FAM135A, RECQL, RANBP2, STT3B, HECTD1, FAM13A, PIBF1, PPP1CA, PRMT1, AKAP12, NEK6, CUL3, PRPF40B, TOP1MT, POF1B, MCM8, SCD, MCM6, PTGES2, MOB2, RPS2, OXR1,
ENAH, NOP58, NUCKS1, ZEB1, PRRC2C, UBC, CLIP1, SLC7A11, NDRG3, CERT1, MED13, MARK2, UHRF2, TRAM1, MYO5A, KMT2B, TYW1, VKORC1L1, APRT, FAM193A, SDC1, AOPEP, DNAJC5, SNX9, LCLAT1,
SYNE2, ST3GAL2, AK1, SLC75A1, ZNRF3, SLC35B4, DHX33, LASP1, PSMA7, RPL37A, YWHAZ, ZC3HAV1, CHRNA5, MTDH, LAMC1, DYM, PDS5B, ERC1, SEC13, KDM5C, SEMA3C, TPM3, BAZ2B, PRDX3, BLM,
CMIP, NSMCE2, IPO9, USH1C, VAC14, BMPR2, DSCAM, ANKRD11, TGOLN2, EMSY, OGDH, UBE2D3, ANXA2, C1QBP, TCF20, MXD4, MYBL2, LRIG1, KPNA2, DLG1, PA2G4, AFTPH, GCNT2, TBL1XR1, PLS3,
GALNT1, ACAP2, SPPL3, ALDH1A1, EIF3K, KATNBL1, ACACA, RABGAP1, NAE1, HNRNPD, GPHN, MYO1E, MPZL1, ASH2L, RHBDD3, PBX1, COX6B1, DTX2, HUWE1, RBMX, PNISR, RNF149, PRDX1, XRCC5, FTL,
RAB33B, TBC1D4, LBR, CCT3, RAB10, MGME1, ABHD2, DENND4C, MMS22L, BUB3, NUSAP1, COG2, SNRPC, VTI1A, ELOVL6, XPO1, BRD3, STAG2, S100A10, PDSS1, ZNF292, BTN3A3, ITGA6, NSD2, PNO1,
RTN4, ZC3H13, HMGCS1, PTDSS1, CAVIN1, NUFIP2, KDM2A, MGST1, ESF1, YWHAE, PTP4A2, CEACAM6, STAT6, PDIA6, CHD4, ATP2B1, AKR1B10, RAN, KIAA1958, SRP14, PCDHB11, METTL13, USP40, COPS3, IFT54,
PRKDC, ATP8B1, DENND5B, MRPS21, TMX4, NAA50, SP3, RPSA, PRAG1, G6PC3, PRNP, NRCAM, PPP1R13B, COL5A2, ACTN1, WWC1, RPS19, P3H1, CENPF, IMMT, KRT8, SPATS2L, CCND3, DPYSL2, LYRM4

Down-regulated or lower (500):
UBE2R2, PRKCSH, GTF3C4, DNAAF9, DST, GOSR1, SOAT1, GRAMD1A, VCF1, GTF2I, NLK, STAT3, TALDO1, CDC50A, CDS2, ATP5F1B, PDSS2, CACNA1D, GGA2, DNPEP, ERRFI1, GPX2, CD46, LRIF1, SMOC1,
AVPI1, TCF25, AHI1, INVS, DHRS3, TPM1, HGSNAT, SH3KBP1, DPY19L3, SHTN1, RIN2, ERGIC1, USP53, PIAS1, TRIM56, ST6GAL2, ASAP1, PLAUR, MGLL, SPRED2, TM4SF20, PATJ, PAPPA, RBM6, DUSP16,
SHLD1, SMC6, KLHDC4, LRP10, PAQR5, RPL13A, FNDC3A, TTL, IGF2BP2, ABCC3, GRAMD1B, GALM, THADA, ZNF516, MYO1B, ZNF438, NR4A1, PIKFYVE, PICALM, CDC42SE2, PERP, CAPN7, ATAD2B, KYNU, PLCH1,
ARHGAP12, TPX2, EEIG1, BTG1, OPHN1, KDM4C, ARHGAP42, CRIM1, ARHGAP17, LRCH3, FA2H, PDE3A, SDCCAG8, FRMD5, TNS3, LINGO2, SYNJ2, MDM2, SFTPA2, WSB1, LRRK1, TC2N, ACTN4, NPLOC4, CYB5B,
PPP4R1, MLXIP, UEVLD, CYBC1, CLIP2, KNL1, SLC25A2, NFX1, PER2, DCAF7, APP, PTPRM, SLC7A7, PROCR, RHPN2, DAZAP2, USP32, ABTB2, UBE3A, RPN1, RBFOX3, HIF1A, LPGAT1, FAF2, PTK2,
NBAS, PHF3, EVA1C, EAPP, ATE1, ZFR, TNS4, TLK2, ARHGEF28, ZBTB20, B4GALT1, MAP3K8, SMC5, CD109, LMBR1, RPL8, SEL1L3, SH3RF1, USP36, LAPTM4B, RBMS1, UBE2O, PRKCE, ZSWIM6, TTC7A,
SEZ6L2, PLCB1, EIF4G3, ZMYM4, PTEN, CHD1L, SHANK2, DHX36, TPI1, RPL12, CAMK2G, NR5A2, EIF2AK1, MTCL1, LIPH, TP53, CNOT2, BCL2L2-PABPN1, ATP9A, ANK3, GNA13, ZMYM2, GPCPD1, TNRC6B, TPD52L1,
SMC4, SQSTM1, SERINC5, XPO7, SENP6, EZH1, XPNPEP3, KIAA0319, MORC4, IGSF11, TRA2A, RPS3, RBM47, SLC38A2, R3HDM2, KIAA1671, CDC42BPB, PTCD3, SIPA1L1, PHYKPL, BTBD9, EFTUD2, KDM5A, DNAJC11, USP3,
DNAJC3, MCU, SUMF1, SLC2A13, FAM193B, HSP90AB1, CENPB, UBTF, CNNM1, SEC14L1, AKAP13, H3-3B, SRRM2, WASHC5, EHMT1, EXOC6, ABTB3, CYBRD1, TANGO6, MAP2K4, RAP1B, MACF1, UBR1, ATG7, BORCS5,
PRC1, MELTF, HOOK3, BHLHE40, RPS6KC1, MTUS1, IMMP2L, DNAH14, MAGED1, RASSF3, ST3GAL3, TRIP12, ABL1, MED13L, PON2, PLA2G4A, AVL9, BTBD7, MON2, ZNF518A, FTO, RFX7, SMIM14, MEGF8, PDE7B,
KANSL1, ZKSCAN1, MUC5B, GALNT10, TNPO1, GPATCH8, JMJD1C, RPL27A, CABLES1, SERPINE1, ETFA, ITGB1, LTBR, SVIL, PRKCA, WDR20, MALT1, EHBP1, ARHGAP26, CTSD, RNF19A, NCOA2, ATP6V0A1, GLS2, AKR1B1,
NCOA7, PIK3CB, GCLM, PTPN4, HIP1, SPTBN4, ZSWIM5, IBTK, NBEA, SEPTIN11, USP9Y, SLC20A1, FAM107B, ITPR2, YAP1, HM13, PPIG, MTCH2, RPL28, NINL, ALDH3A2, WNT7B, SETBP1, LYPLA1, CEBPZ,
NLN, CDC123, FN1, ZNF280D, ABCC4, RHOQ, LIN28B, AHCYL2, RILPL1, CLASRP, ZFC3H1, BAIAP2L1, GPRC5A, CNTNAP3B, RGS3, LRMDA, FNDC3B, MYO9A, RPL30, DIAPH2, ARID2, PTGR1, HNRNPUL1, TCF12, PHF21A,
P4HB, CTNNB1, BCLAF1, AGFG1, JUP, CAPNS1, MSI2, TMC5, SOS1, THSD4, ERN1, RPS8, ZNF33A, TJP1, FNBP1, QRICH1, CAB39, ELF3, SPAG9, EPS8, UBA2, CD55, SUPT3H, POGK, LRBA,
GOLGA4, TNFRSF10B, IGFBP4, GTF2IRD2B, EFL1, USP34, SYT1, CACNA2D1, PMEPA1, RPS11, TPR, DENND1A, PREPL, SEC11A, EIF3A, FOXP1, ITGA3, SLC4A7, PPP2R5C, MICU1, UBE2Q2, FHIT, PDE10A, MTCL2, SOCS4,
KCNT2, RORA, KDELR1, PDE8A, PAFAH1B1, EYA4, MLPH, SUCLG2, SDF4, VPS54, BRAF, SMAD2, GDF15, C2CD5, PAXIP1, ENTPD6, PIGL, TDRD3, MAML3, CSNK2A2, ARHGEF11, MICU2, CCND1, CAMK1D, KDM3B,
NHSL1, TGFBR2, RHOA, MYADM, CTNND1, FAM168B, TRIO, TARBP1, SRPK2, BRD10, TRAK1, NTN4, TFPI, SMYD3, BCAS3, MEF2A, ZNF398, ARHGAP21, GGNBP2, SLC35F3, SPG7, HSD17B11, TRAPPC9, FBXW4, ASH1L,
CLU, RC3H1, MAP3K14, RC3H2, KANK1, PTGS2, FOSL1, UBE2N, BMPR1B, SREK1, SREBF2, EHD1, PHLPP1, WWP1, CTBP2, R3HDM1, HGD, ITCH, DYNC1LI2, THRAP3, ERC2, RNF213, SKIL, SCAI, EIF2AK3,
SRGAP1, IVD, NFAT5, GBE1, N4BP2L2, EGFR, DENND4A, MAGI2, KTN1, GLIS3, ANKIB1, RRP1B, PCED1B, MMAB, ZNF207, PTPRK, SLC22A3, DSTN, GNB5, SLC38A1, TBC1D8, NRG1, FTH1, DYNC1H1, AP2A1,
ERBIN, CALD1, UBAP1, PPIB, CA12, NFIA, FCGBP, GPRIN3, CYP24A1, VPS13D, RIOK3, TNRC18, MKLN1, PRG2, CELF1, BICC1, EIF2S2, LCORL, FGA, RNASE1, KIFC3, CDK19, TNFSF15, GNAQ, ZFHX3
